BRD-K54606188_(+)-JQ1_PC3_24_h_3.33_um
Homo sapiens, Harmonizome dataset LINCS L1000 CMAP Signatures of Differentially Expressed Genes for Small Molecules

Set type: small molecule perturbation
Association: gene-small molecule associations by differential expression of gene following small molecule perturbation
Measurement: gene expression by L1000 assay

Increased expression (146):
- TUBB2A (tubulin beta 2A class IIa)
- PCP4 (Purkinje cell protein 4)
- ASMTL (acetylserotonin O-methyltransferase like)
- KLF4 (KLF transcription factor 4)
- LYN (LYN proto-oncogene, Src family tyrosine kinase)
- FGFR2 (fibroblast growth factor receptor 2)
- MCAM (melanoma cell adhesion molecule)
- CDKN1A (cyclin dependent kinase inhibitor 1A)
- PCDH17 (protocadherin 17)
- DRAP1 (DR1 associated protein 1)
- OLFM4 (olfactomedin 4)
- H2BC7 (H2B clustered histone 7)
- H1-2 (H1.2 linker histone, cluster member)
- ATP2B1 (ATPase plasma membrane Ca2+ transporting 1)
- GREM1 (gremlin 1, DAN family BMP antagonist)
- OSR2 (odd-skipped related transciption factor 2)
- GSDMB (gasdermin B)
- CAV2 (caveolin 2)
- PNKP (polynucleotide kinase 3'-phosphatase)
- NXN (nucleoredoxin)
- SLC25A4 (solute carrier family 25 member 4)
- SLC19A2 (solute carrier family 19 member 2)
- TOX3 (TOX high mobility group box family member 3)
- MAP1LC3B (microtubule associated protein 1 light chain 3 beta)
- ZMAT3 (zinc finger matrin-type 3)
- OGA (O-GlcNAcase)
- MIR22HG (MIR22 host gene)
- H2BC12L (H2B clustered histone 12 like)
- H2BC12 (H2B clustered histone 12)
- ZBTB18 (zinc finger and BTB domain containing 18)
- NDNF (neuron derived neurotrophic factor)
- ZSCAN18 (zinc finger and SCAN domain containing 18)
- BTG1 (BTG anti-proliferation factor 1)
- H2AC6 (H2A clustered histone 6)
- SLC12A2 (solute carrier family 12 member 2)
- SAT1 (spermidine/spermine N1-acetyltransferase 1)
- PTEN (phosphatase and tensin homolog)
- FOSB (FosB proto-oncogene, AP-1 transcription factor subunit)
- MAGEA3 (MAGE family member A3)
- GSN (gelsolin)
- ODC1 (ornithine decarboxylase 1)
- BLNK (B cell linker)
- H2BC9 (H2B clustered histone 9)
- HCP5 (HLA complex P5)
- RHOB (ras homolog family member B)
- CXCL13 (C-X-C motif chemokine ligand 13)
- SEPTIN10 (septin 10)
- GADD45B (growth arrest and DNA damage inducible beta)
- CD24 (CD24 molecule)
- SIK1 (salt inducible kinase 1)
- SQSTM1 (sequestosome 1)
- KLF10 (KLF transcription factor 10)
- H3C10 (H3 clustered histone 10)
- GPM6B (glycoprotein M6B)
- LCN2 (lipocalin 2)
- KCNK1 (potassium two pore domain channel subfamily K member 1)
- TSC22D2 (TSC22 domain family member 2)
- RPS4Y1 (ribosomal protein S4 Y-linked 1)
- RARRES1 (retinoic acid receptor responder 1)
- SERPINB1 (serpin family B member 1)
- PALLD (palladin, cytoskeletal associated protein)
- TBX3 (T-box transcription factor 3)
- H2BC5 (H2B clustered histone 5)
- H2BC4 (H2B clustered histone 4)
- GRN (granulin precursor)
- MAPRE2 (microtubule associated protein RP/EB family member 2)
- CRIP1 (cysteine rich protein 1)
- PRKAR2B (protein kinase cAMP-dependent type II regulatory subunit beta)
- ZFP36 (ZFP36 zinc finger CCCH-type)
- GDI1 (GDP dissociation inhibitor 1)
- MMP12 (matrix metallopeptidase 12)
- QPCT (glutaminyl-peptide cyclotransferase)
- SLC2A3 (solute carrier family 2 member 3)
- IFI27 (interferon alpha inducible protein 27)
- STAT1 (signal transducer and activator of transcription 1)
- CRISPLD2 (cysteine rich secretory protein LCCL domain containing 2)
- LPCAT1 (lysophosphatidylcholine acyltransferase 1)
- TPM2 (tropomyosin 2)
- PTPRD (protein tyrosine phosphatase receptor type D)
- RUBCN (rubicon autophagy regulator)
- NEU1 (neuraminidase 1)
- ADIRF (adipogenesis regulatory factor)
- TPD52L1 (TPD52 like 1)
- TSPAN13 (tetraspanin 13)
- CITED2 (Cbp/p300 interacting transactivator with ED-rich tail 2)
- SLPI (secretory leukocyte peptidase inhibitor)
- TUFT1 (tuftelin 1)
- DDX17 (DEAD-box helicase 17)
- VAMP1 (vesicle associated membrane protein 1)
- CCN1 (cellular communication network factor 1)
- AOPEP (aminopeptidase O (putative))
- MMP1 (matrix metallopeptidase 1)
- LRP4 (LDL receptor related protein 4)
- SLC16A6 (solute carrier family 16 member 6)
- DNAJC6 (DnaJ heat shock protein family (Hsp40) member C6)
- PROM1 (prominin 1)
- CLIC3 (CLIC family member 3)
- TENT5A (terminal nucleotidyltransferase 5A)
- DRC9 (dynein regulatory complex subunit 9)
- SNX11 (sorting nexin 11)
- PEG10 (paternally expressed 10)
- FADS3 (fatty acid desaturase 3)
- CACNA2D2 (calcium voltage-gated channel auxiliary subunit alpha2delta 2)
- CCN2 (cellular communication network factor 2)
- HIP1R (huntingtin interacting protein 1 related)
- BPGM (bisphosphoglycerate mutase)
- FGFR3 (fibroblast growth factor receptor 3)
- NLRP2 (NLR family pyrin domain containing 2)
- NEFH (neurofilament heavy chain)
- FAM50A (family with sequence similarity 50 member A)
- ATF3 (activating transcription factor 3)
- STXBP1 (syntaxin binding protein 1)
- H2BC21 (H2B clustered histone 21)
- CCDC85B (coiled-coil domain containing 85B)
- MYCL (MYCL proto-oncogene, bHLH transcription factor)
- YPEL5 (yippee like 5)
- NEBL (nebulette)
- RGS2 (regulator of G protein signaling 2)
- SF1 (splicing factor 1)
- TOB1 (transducer of ERBB2, 1)
- DUSP6 (dual specificity phosphatase 6)
- HNRNPD (heterogeneous nuclear ribonucleoprotein D)
- TFF1 (trefoil factor 1)
- MMP3 (matrix metallopeptidase 3)
- SPATA2L (spermatogenesis associated 2 like)
- 1060P11.3
- TM7SF2 (transmembrane 7 superfamily member 2)
- CALCA (calcitonin related polypeptide alpha)
- RTN3 (reticulon 3)
- VCL (vinculin)
- NR4A3 (nuclear receptor subfamily 4 group A member 3)
- IFI6 (interferon alpha inducible protein 6)
- ZDHHC11 (zDHHC palmitoyltransferase 11)
- DDX3Y (DEAD-box helicase 3 Y-linked)
- COX7A1 (cytochrome c oxidase subunit 7A1)
- EZR (ezrin)
- CKB (creatine kinase B)
- H2BC6 (H2B clustered histone 6)
- HEPH (hephaestin)
- PAN2 (poly(A) specific ribonuclease subunit PAN2)
- DUSP10 (dual specificity phosphatase 10)
- MXRA7 (matrix remodeling associated 7)
- CIRBP (cold inducible RNA binding protein)
- CES1 (carboxylesterase 1)
- PAPSS1 (3'-phosphoadenosine 5'-phosphosulfate synthase 1)
- RCOR1 (REST corepressor 1)

Decreased expression (79):
- ADGRG1 (adhesion G protein-coupled receptor G1)
- SPDEF (SAM pointed domain containing ETS transcription factor)
- EREG (epiregulin)
- PARP2 (poly(ADP-ribose) polymerase 2)
- RAD51AP1 (RAD51 associated protein 1)
- NREP (neuronal regeneration related protein)
- SLC2A10 (solute carrier family 2 member 10)
- ZHX2 (zinc fingers and homeoboxes 2)
- GYPC (glycophorin C (Gerbich blood group))
- INAVA (innate immunity activator)
- FABP5 (fatty acid binding protein 5)
- NME4 (NME/NM23 nucleoside diphosphate kinase 4)
- SPARC (secreted protein acidic and cysteine rich)
- S100A4 (S100 calcium binding protein A4)
- DLGAP5 (DLG associated protein 5)
- S100A6 (S100 calcium binding protein A6)
- SHCBP1 (SHC binding and spindle associated 1)
- SNRPB (small nuclear ribonucleoprotein polypeptides B and B1)
- CLEC2B (C-type lectin domain family 2 member B)
- PIP (prolactin induced protein)
- IL1B (interleukin 1 beta)
- CXCL12 (C-X-C motif chemokine ligand 12)
- XIST (X inactive specific transcript)
- TSPAN4 (tetraspanin 4)
- POLE2 (DNA polymerase epsilon 2, accessory subunit)
- LOX (lysyl oxidase)
- MGST2 (microsomal glutathione S-transferase 2)
- PLIN3 (perilipin 3)
- TRIM14 (tripartite motif containing 14)
- RDX (radixin)
- DHRS3 (dehydrogenase/reductase 3)
- UBE2E1 (ubiquitin conjugating enzyme E2 E1)
- NMI (N-myc and STAT interactor)
- ARHGDIA (Rho GDP dissociation inhibitor alpha)
- NIBAN1 (niban apoptosis regulator 1)
- SUV39H1 (SUV39H1 histone lysine methyltransferase)
- SORBS3 (sorbin and SH3 domain containing 3)
- ALDH1A3 (aldehyde dehydrogenase 1 family member A3)
- LAPTM5 (lysosomal protein transmembrane 5)
- ARHGDIB (Rho GDP dissociation inhibitor beta)
- IFI16 (interferon gamma inducible protein 16)
- CXCL14 (C-X-C motif chemokine ligand 14)
- PYCR1 (pyrroline-5-carboxylate reductase 1)
- NUP62 (nucleoporin 62)
- NRP1 (neuropilin 1)
- IFRD2 (interferon related developmental regulator 2)
- CA12 (carbonic anhydrase 12)
- TAGLN2 (transgelin 2)
- GINS1 (GINS complex subunit 1)
- KIF14 (kinesin family member 14)
- CRYZ (crystallin zeta)
- ZNF22 (zinc finger protein 22)
- RASGRP1 (RAS guanyl releasing protein 1)
- VGLL4 (vestigial like family member 4)
- VCAN (versican)
- HMGA2 (high mobility group AT-hook 2)
- MMP14 (matrix metallopeptidase 14)
- TIMM9 (translocase of inner mitochondrial membrane 9)
- MAPK13 (mitogen-activated protein kinase 13)
- KIF15 (kinesin family member 15)
- PLAT (plasminogen activator, tissue type)
- APOBEC3B (apolipoprotein B mRNA editing enzyme catalytic subunit 3B)
- JADE2 (jade family PHD finger 2)
- HSPB1 (heat shock protein family B (small) member 1)
- CILP (cartilage intermediate layer protein)
- LOXL1 (lysyl oxidase like 1)
- ALDH3A1 (aldehyde dehydrogenase 3 family member A1)
- C3 (complement C3)
- HMGCS1 (3-hydroxy-3-methylglutaryl-CoA synthase 1)
- ASPM (assembly factor for spindle microtubules)
- PTPN7 (protein tyrosine phosphatase non-receptor type 7)
- EXOSC4 (exosome component 4)
- PCLAF (PCNA clamp associated factor)
- RFTN1 (raftlin, lipid raft linker 1)
- GPR171 (G protein-coupled receptor 171)
- COL4A2 (collagen type IV alpha 2 chain)
- COL4A1 (collagen type IV alpha 1 chain)
- PSMB8 (proteasome 20S subunit beta 8)
- SORL1 (sortilin related receptor 1)
